Organism: Homo sapiens
Source: Enrichr library HDSigDB Human 2021
Set type: gene signatures collected for Huntington's disease research
Resource: https://www.hdinhd.org/

Genes (31):
IGFBP5, DUSP5, KCNH3, CA9, FBXL22, MMP17, GRM4, GCNT1, RHOBTB2, OPN3, FAM107B, PLCB3, COL18A1, CCDC63, DAAM2, GABBR2, DUSP1, ATOH7, PLK5, AQP6, CLSTN2, CHRNB4, SEMA7A, KCNC3, MDFI,
CRHR1, STAP2, LINC02210-CRHR1, RGS8, TRABD2B, NAB2

Gene list: Genes Down-Regulated In Cerebellum Of 5 Week Old Atxn1[154Q/2Q] Vs WT GSE122099
Study: GSE122099
